Organism: Homo sapiens
Source: Enrichr library LINCS L1000 Chem Pert
Set type: genes differentially expressed after treatment with a drug or compound
Resource: https://clue.io/

Up-regulated or higher (128):
- RPL18 (ribosomal protein L18)
- APC2 (APC regulator of Wnt signaling pathway 2)
- ITPR1 (inositol 1,4,5-trisphosphate receptor type 1)
- PLXDC1 (plexin domain containing 1)
- STIMATE (STIM activating enhancer)
- HDGFL3 (HDGF like 3)
- KIR2DS5 (killer cell immunoglobulin like receptor, two Ig domains and short cytoplasmic tail 5)
- FBXL12 (F-box and leucine rich repeat protein 12)
- SRC (SRC proto-oncogene, non-receptor tyrosine kinase)
- ADCY2 (adenylate cyclase 2)
- CCR9 (C-C motif chemokine receptor 9)
- DHRS7 (dehydrogenase/reductase 7)
- CLOCK (clock circadian regulator)
- PLSCR2 (phospholipid scramblase 2)
- PLXNA1 (plexin A1)
- SIKE1 (suppressor of IKBKE 1)
- GHR (growth hormone receptor)
- ASRGL1 (asparaginase and isoaspartyl peptidase 1)
- DYNLT1 (dynein light chain Tctex-type 1)
- CHD7 (chromodomain helicase DNA binding protein 7)
- HOMER2 (homer scaffold protein 2)
- NQO2 (N-ribosyldihydronicotinamide:quinone dehydrogenase 2)
- CRYGA (crystallin gamma A)
- CILP (cartilage intermediate layer protein)
- AKT1 (AKT serine/threonine kinase 1)
- DHPS (deoxyhypusine synthase)
- PSMB8 (proteasome 20S subunit beta 8)
- ARHGEF3 (Rho guanine nucleotide exchange factor 3)
- AASS (aminoadipate-semialdehyde synthase)
- SLC3A2 (solute carrier family 3 member 2)
- RFPL2 (ret finger protein like 2)
- ASMTL (acetylserotonin O-methyltransferase like)
- PLCE1 (phospholipase C epsilon 1)
- ARHGAP22 (Rho GTPase activating protein 22)
- NOSIP (nitric oxide synthase interacting protein)
- SLC29A1 (solute carrier family 29 member 1 (Augustine blood group))
- DBH (dopamine beta-hydroxylase)
- EPCAM (epithelial cell adhesion molecule)
- RGS5 (regulator of G protein signaling 5)
- HLA-DRA (major histocompatibility complex, class II, DR alpha)
- CSF3R (colony stimulating factor 3 receptor)
- ARHGEF6 (Rac/Cdc42 guanine nucleotide exchange factor 6)
- ACAP1 (ArfGAP with coiled-coil, ankyrin repeat and PH domains 1)
- ARHGAP19 (Rho GTPase activating protein 19)
- C11orf71 (chromosome 11 open reading frame 71)
- REG1CP (regenerating family member 1 gamma, pseudogene)
- CCDC144A (coiled-coil domain containing 144A)
- GADD45B (growth arrest and DNA damage inducible beta)
- SSTR3 (somatostatin receptor 3)
- RHOV (ras homolog family member V)
- ANXA4 (annexin A4)
- MPC2 (mitochondrial pyruvate carrier 2)
- ATP11A (ATPase phospholipid transporting 11A)
- SLC30A10 (solute carrier family 30 member 10)
- ABCA4 (ATP binding cassette subfamily A member 4)
- UGT8 (UDP glycosyltransferase 8)
- SLC27A3 (solute carrier family 27 member 3)
- ATXN10 (ataxin 10)
- COLGALT2 (collagen beta(1-O)galactosyltransferase 2)
- RFX1 (regulatory factor X1)
- ERAL1 (Era like 12S mitochondrial rRNA chaperone 1)
- CD300A (CD300a molecule)
- CDKN2D (cyclin dependent kinase inhibitor 2D)
- ZC3H7B (zinc finger CCCH-type containing 7B)
- SERPINB13 (serpin family B member 13)
- APIP (APAF1 interacting protein)
- GNAZ (G protein subunit alpha z)
- EPM2A (EPM2A glucan phosphatase, laforin)
- BRAP (BRCA1 associated protein)
- FLJ42627 (uncharacterized LOC645644)
- CEP76 (centrosomal protein 76)
- FAM135A (family with sequence similarity 135 member A)
- IFT122 (intraflagellar transport 122)
- ATPAF2 (ATP synthase mitochondrial F1 complex assembly factor 2)
- PLP1 (proteolipid protein 1)
- FAIM (Fas apoptotic inhibitory molecule)
- RIMS2 (regulating synaptic membrane exocytosis 2)
- AP3D1 (adaptor related protein complex 3 subunit delta 1)
- C19orf53 (chromosome 19 open reading frame 53)
- BTD (biotinidase)
- HNRNPA3 (heterogeneous nuclear ribonucleoprotein A3)
- PAX4 (paired box 4)
- CDH3 (cadherin 3)
- CRYGB (crystallin gamma B)
- SLC22A1 (solute carrier family 22 member 1)
- GTF2H3 (general transcription factor IIH subunit 3)
- CRYGC (crystallin gamma C)
- CCL25 (C-C motif chemokine ligand 25)
- SPPL2B (signal peptide peptidase like 2B)
- BIRC2 (baculoviral IAP repeat containing 2)
- EZH2 (enhancer of zeste 2 polycomb repressive complex 2 subunit)
- GRN (granulin precursor)
- CCDC59 (coiled-coil domain containing 59)
- APC (APC regulator of Wnt signaling pathway)
- DCAF11 (DDB1 and CUL4 associated factor 11)
- SPINK2 (serine peptidase inhibitor Kazal type 2)
- ADH1B (alcohol dehydrogenase 1B (class I), beta polypeptide)
- SIRT3 (sirtuin 3)
- ABCC6 (ATP binding cassette subfamily C member 6)
- RNASEH2A (ribonuclease H2 subunit A)
- CD3E (CD3 epsilon subunit of T-cell receptor complex)
- ADH5 (alcohol dehydrogenase 5 (class III), chi polypeptide)
- CRKL (CRK like proto-oncogene, adaptor protein)
- DTNA (dystrobrevin alpha)
- PLS1 (plastin 1)
- PPIL2 (peptidylprolyl isomerase like 2)
- ITGA4 (integrin subunit alpha 4)
- NALF2 (NALCN channel auxiliary factor 2)
- TCP11L1 (t-complex 11 like 1)
- KIF2C (kinesin family member 2C)
- PRCP (prolylcarboxypeptidase)
- ABCF2 (ATP binding cassette subfamily F member 2)
- EPS8L2 (EPS8 signaling adaptor L2)
- TANK (TRAF family member associated NFKB activator)
- NOS3 (nitric oxide synthase 3)
- CPD (carboxypeptidase D)
- HLF (HLF transcription factor, PAR bZIP family member)
- RAP1GAP (RAP1 GTPase activating protein)
- SPN (sialophorin)
- TLCD3A (TLC domain containing 3A)
- ASIC2 (acid sensing ion channel subunit 2)
- CERS4 (ceramide synthase 4)
- NKAPD1 (NKAP domain containing 1)
- SORBS3 (sorbin and SH3 domain containing 3)
- COX7C (cytochrome c oxidase subunit 7C)
- COPZ2 (coat protein complex I subunit zeta 2)
- SQOR (sulfide quinone oxidoreductase)
- TRIM13 (tripartite motif containing 13)

Down-regulated or lower (38):
BLMH, DDR1, CCNB1, ZWILCH, CPNE6, CCHCR1, CHIC2, ZNF783, COX7A2, NPM1, ZNHIT2, GRM4, COX7B, PTGDS, DYNLT3, CLINT1, KRT31, BCL2, FXYD7, API5, ASPN, MELK, FBXO11, CAPZA2, DCAF8,
ANKRD2, NPY4R, NPM3, ZNHIT6, NFIB, ZNHIT3, OGDH, CDK16, TSPAN4, ATP2A3, ZNF79, ZNF787, EPB41L1

Gene set: CPC012 HCC515 6H-vu0418946-2-10.0
